Organism: Mus musculus
Source: BioGRID ORCS
Library: CRISPRn targeted mouse library (Liu, 2020) (CRISPRn, knockout, Cas9)
Format: Pool, negative selection
Genes scored: 566
Analysis: MaGeCK
Hit criterion: Score.1 (p-Value) < 0.05 AND Score.2 (FDR) < 0.05
Study: Liu X (2020), PMID 32355287

Hits (17):
- Hspd1 (heat shock protein 1 (chaperonin)): p-Value 3.47e-05
- Rnaseh2a (ribonuclease H2, large subunit): p-Value 6.45e-05
- Pcna (proliferating cell nuclear antigen): p-Value 8.44e-05
- Pola1 (polymerase (DNA directed), alpha 1): p-Value 0.000114
- Rpa3 (replication protein A3): p-Value 0.000134
- Rbx1 (ring-box 1): p-Value 0.000184
- Hinfp (histone H4 transcription factor): p-Value 0.000223
- Ruvbl2 (RuvB-like AAA ATPase 2): p-Value 0.000263
- Chek1 (checkpoint kinase 1): p-Value 0.000263
- Hmgb1 (high mobility group box 1): p-Value 0.000273
- Supt6 (SPT6, histone chaperone and transcription elongation factor): p-Value 0.000432
- Exo1 (exonuclease 1): p-Value 0.000481
- Thoc1 (THO complex 1): p-Value 0.00061
- Mtor (mechanistic target of rapamycin kinase): p-Value 0.00071
- Trim28 (tripartite motif-containing 28): p-Value 0.0012
- Xab2 (XPA binding protein 2): p-Value 0.00125
- Mrpl2 (mitochondrial ribosomal protein L2): p-Value 0.00146

Screen: Decreased resistance to drug in CH12F3, EX-527 2.5 µM
The authors combined chemical screens using 36 DNA-damaging compounds with targeted CRISPR knockout screens focused on 414 DNA repair genes in the mouse CH12F3 lymphoma cell line.
Cells: CH12F3 (Lymphoma Cell Line)
Setup: Drug Exposure, 12 Days, EX-527 2.5 µM
Phenotype: response to chemicals
